KMT2A KO MOUSE GSE24964 CREEDSID GENE 3009 UP
Mus musculus (genes given as human orthologs), ChEA3 benchmark signatures

Content: genes that go up after a single transcription factor is knocked out, knocked down or overexpressed (GEO study)

Genes (234):
ACTG1, ACTN4, ADIPOR2, AK4, ALCAM, ALDOA, AMPD3, ANKRD1, ANLN, ANO1, ANP32A, ANXA2, ANXA3, ANXA5, ATP5F1A, BASP1, BHLHE40, BNIP3, BNIP3L, BUB1, CADM1, CALM1, CAP1, CAVIN3, CCN1,
CCN2, CCNA2, CCNB2, CCND1, CD24, CD34, CD44, CDC42, CDH2, CFL1, CHST15, CKB, CLIP3, CLTC, CNN2, COL1A1, COL8A1, COX11, CSE1L, CTNNB1, CTSC, CTSL, CTSZ, CXADR, CYFIP1,
CYFIP2, CYSTM1, DBN1, DCN, DDAH1, DHRS1, DPAGT1, DPY19L1, DPYSL3, DUSP1, ECT2, EFNB2, EGLN3, EIF4A1, EIF5A, EMP1, EMP2, EMP3, ENO1, ENO3, ERC2, ERGIC1, ERO1A, ERRFI1, EZR,
F2R, FADS3, FARP1, FBLIM1, FEM1B, FHL1, FLNA, FLNC, FLT1, FOXF1, FOXG1, FXYD5, GAPDH, GNAI2, GPC6, GPRC5A, GXYLT2, H2AZ1, HBEGF, HK2, HMGA2, HNRNPA1, HSP90AA1, HSPB6, HSPG2,
HTRA1, IER3, INHBA, IPO5, IPO7, IQGAP1, ITGA3, ITGA6, ITGAV, JUN, KIF23, KPNA3, LAMA5, LDHA, LHFPL6, LOXL2, LRRC8C, MAP1B, MAPK6, MAPKAPK2, ME2, MIF, MKI67, MMD, MMP10,
MSN, MT2A, MYADM, MYH10, MYOF, NCAM1, NDRG2, NES, NPM1, NRCAM, OSR1, OTUB1, PABPN1, PARK7, PCDH18, PDCD5, PDGFA, PDPN, PEAK1, PFKP, PGAM1, PGK1, PGM2L1, PIGQ, PIK3CB,
PITPNA, PKM, PLOD2, PMEPA1, PPP1R14B, PRDX6, PRELID2, PRPF8, PSAT1, PSMD8, PTGS2, PVR, RAB6A, RACK1, RCOR2, REEP4, RHOA, RHOB, RO60, RPL18, RPL29, RPL4, RPL5, RPS2, RPS3,
RPS5, RRAS, SEPTIN9, SERINC2, SERPINE1, SF3B1, SH3KBP1, SIGMAR1, SINHCAF, SKIL, SLC16A3, SLC2A1, SLC30A4, SLC44A2, SLC5A7, SLC6A6, SMAD3, SMC2, SOAT1, STC1, STIP1, TCP1, TEAD1, TES, TFRC,
TGM2, TIMP3, TINAGL1, TJP1, TLCD3A, TM4SF1, TMED7, TMEM176A, TMEM176B, TNC, TNNT2, TNS3, TPI1, TPM1, TPT1, TRAM1, TSPAN7, TTYH3, TUBA4A, TUBB2B, TUBB6, UCK2, UGDH, VCL, VDAC1,
VLDLR, WDR1, WSB1, YBX1, YBX3, YWHAE, ZBTB38, ZDHHC2, ZSWIM6
